Eplerenone_NCI-H596
Homo sapiens, Harmonizome dataset Tahoe Therapeutics Tahoe 100M Perturbation Atlas

Eplerenone perturbation in NCI-H596 cell line (Tahoe Therapeutics)

Set type: drug perturbation
Association: gene-drug perturbation associations by differential expression of gene following drug perturbation
Measurement: gene expression by RNA-seq

Increased expression (100):
EXT1 PDE10A FGFR2 TRIO POTEF MAML2 NALF1 UBR5 SGIP1 RORA INHBA VEGFA CALD1 SPARC KMT2C NCOR1 ZBTB20 ADAMTS6 LOXL2 SHB NDRG1 POLR2A HELZ ZEB1 BRIP1
FBXO11 MYCBP2 MATR3 EEF2 DCBLD2 IGFBP3 NKD1 HERC4 ELL2 LIMCH1 TEAD1 DST FAT1 FLNB SBF2 BNIP3L HSP90B1 PTK2 PGK1 OGA NF1 UBE2H GPHN FTH1 ACTG1
AHNAK RNF213 HSP90AB1 HNRNPU NPM1 TXNRD1 NAP1L1 RTN4 RASSF8 PRRC2B HUWE1 APLP2 MKLN1 RPL13A HSPA5 LRRFIP1 PKM SERPINE1 UBA6 ITGB1 SAMD4A PPP2R2A HSP90AA1 GBE1 ZNF292
EML4 YWHAE RERE GNPDA1 LUC7L3 BIRC6 RPL5 VMP1 PHLDA1 ASPH ESYT2 GPC6 SLC38A2 MMAB GOLGA4 CDH13 HLA-A RUNX1 P4HA1 LDHA SETD5 PLCB1 MON2 SPAG9 PSD3

Decreased expression (100):
GAPDH, PRKCA, EGFR, MYO1E, TMSB10, TPT1, THSD4, SLTM, ARID2, CD55, PTMA, MAP4K4, ATP2B1, JMJD1C, PITPNC1, TAF1D, ANKRD12, TTC3, PDE8A, RPL34, LPP, ITGA6, RPS6, LMO7, RBPJ,
PTPN12, AP3B1, ARHGAP26, RPL15, RAD51B, RPLP1, RPS3, GPRC5A, GSK3B, AREG, AKAP12, FNDC3B, RPL26, OSMR, MCL1, ATP11A, PPP6R3, ERRFI1, CXCL8, DSCAM, HNRNPA2B1, RPS25, RPS8, RPL37A, MT2A,
EGR1, TXNIP, PPFIBP1, LAMC2, PARD3, LAMA4, RPL31, HMGA2, PABPC1, RPLP2, LRBA, DOCK5, UBAC2, PCBP2, TJP1, VCL, PATJ, CD44, ZSWIM6, H3-3B, YWHAZ, SEC31A, DLG1, VIM, RPS27A,
RPS19, KANSL1, NAMPT, RPL23, RPL37, UBE2E2, ERC2, RPS13, ANKHD1, SON, FOXP1, EPS8, ALCAM, ANXA2, RPS4X, HNRNPC, ENO1, TOP1, NHSL1, ANKRD17, RBM25, TRA2A, ANKRD11, ARHGAP5, PRELID2
